Tet2 (DataSet_11_163)
Mus musculus, KnockTF

Method: differential expression after knockdown or knockout of a transcription factor or cofactor; direction is not given

Most changed genes, in the source's order (200):
Ifng, Apol10b, Xlr3b, Cldn5, Retnlg, Gzmn, Synpo2, Evc, Mtus1, Ngp, Trh, Uty, Rnft1, Tbx1, Kcns1, Musk, Acbd7, Mtus2, Or5p6, Vmn1r178, Tmem125, Cdc42ep5, Clcc1, Gpr20, 1700109H08Rik,
Ttc21a, Clvs1, Vps13c, Irak2, Hus1b, Gk5, Magi3, Pglyrp3, Or4c15, Crygs, Phospho1, 2210408I21Rik, Inha, 4931403G20Rik, Btla, Gng3, 5730488B01Rik, Sfi1, Fgf13, Gdpd5, Ccl2, Zfp54, Eml5, Gdf15, Lzts1,
Foxn4, Cd74, Smim48, Gnal, Zfp708, Ctxn2, Tnf, Mkrn3, Akap5, Syne1, Efna1, Spib, Acacb, Kcnj6, Zfp558, Cartpt, Gnaz, Tbx19, Mcpt8, Pikfyve, Myh6, Psma8, Ryr1, Pigp, Arrdc4,
Rhob, Xkr9, Ggt6, Cd2, Pcgf3, Purg, Lcorl, Cenpe, Hoxc5, Bach2, Sox18, Mki67, Cnfn, Zfp503, Nexn, Sidt1, Ipcef1, F930015N05Rik, Pou2af1, Ube3a, Slc4a3, Sctr, Or5p55, Sh2d1b1, Fam163b,
Pcp4, Rasl11b, Dusp8, Nek1, Ecel1, Hbq1b, Pde4dip, Ear7, Or2a51, Magee1, Enah, Spz1, Cypt4, Col19a1, Senp6, Gm5086, Nbea, Elf5, Plcd1, Src, Kif20b, Gja8, Zfp51, Or5k1, Slc6a1,
Esrrb, Abt1, Upk1a, Lrrc28, Lpgat1, Trim71, Scube3, H2-Eb1, Aloxe3, Xpnpep2, Aldh3b1, 4930512B01Rik, Wnt10a, Ccno, Inpp5f, Zfp1005, Or2l13, Trat1, Lhx8, Mup19, Or8b54, F10, Cntn3, Or9i1b, Fsip1,
Egr2, Krt13, Fancm, 4930562F07Rik, Zfp958, Kcnma1, Copz2, Chst13, Ripk2, Ttc14, Kcnq1ot1, BC052688, Slc16a6, Rbms1, Adh4, Rock1, Arap2, Enkur, Slfn9, Dleu2, Npy1r, Myo5c, Lpar4, Wfikkn1, Cldn19,
Cpe, Bace2, Cap2, Dnajb2, Sntg1, Arid4b, Triml2, Gdap1, Lca5, Sdc1, Agxt2, Zfp946, Cdh15, Zfp57, Cdkl3, Smc4, Cnn3, Zfp937, Zfp157, Rnd1, Zmynd15, Or5t15, Ptpn4, Tnk1, Syce1l
